AC-45-YY00_0.1uM
Homo sapiens, Harmonizome dataset NIBR DRUG-seq U2OS MoA Box Gene Expression Profiles

Dose=0.1uM, 4-[3-Amino-1-[4-chloro-5-methyl-6-(methylamino)pyridin-3-yl]-5-fluoroindazol-6-yl]naphthalen-1-ol (Novartis, 151345176)

Link: https://pubchem.ncbi.nlm.nih.gov/compound/151345176
Set type: drug perturbation
Association: gene-drug perturbation associations by differential expression of gene following drug perturbation
Measurement: gene expression by RNA-seq

Increased expression (10):
RPL34, CDPF1, S100A2, LGALS1, TMEM258, FAU, REG3G, RPS15, RPS19, RPL13A

Decreased expression (1):
ACTG1
